YAP1 KD human GSE35004 sample 2337
Homo sapiens, Enrichr library Gene Perturbations from GEO

Study: GSE35004
Set type: genes differentially expressed after knockdown, knockout, mutation or overexpression of the named gene
Resource: http://www.ncbi.nlm.nih.gov/geo/

Up-regulated or higher (231):
ABCB1 ABLIM3 ACADSB ACBD5 ACO2 ACSL5 ADAM28 ADAMTS9 ADH6 AGTR1 AGXT2 AHSG AKR1D1 ALDH18A1 AMACR ANG ANKS4B ANXA6 AOX1 APH1B ARHGAP5-AS1 ATF1 ATP6V1A BCL7B BEX1
BICD2 BIRC3 BRINP3 CA12 CASP7 CCL20 CD164 CDH17 CDIPT CDK9 CHMP2A CIRBP CLDN4 CLRN3 CLSTN3 COL1A2 CORO2A CSTPP1 CTSE CXCL10 CXCL5 CYP1A1 CYP1B1 CYP4F12 DCAF6
DCBLD2 DCTPP1 DDAH2 DENND5A DNAJC10 DPYSL2 ECH1 ECI1 ELAPOR2 ELMO1 EREG ETFRF1 ETV1 FAXDC2 FHDC1 FOLH1 G3BP2 GALNT5 GALNT7 GANAB GBA1 GBP2 GCNT3 GDAP1 GJA1
GNG4 GOT1 GPAM GPX8 GTF2H3 GVINP1 HABP4 HAS2 HLA-A HLF HMGCS2 HPX HSDL2 ICAM1 IFT22 ITGA2 KIF5C KLHL13 LAD1 LCP1 LOC100288358 LOX LPCAT3 MAP1B MBOAT4
MED11 MESD MET MGAT5 MKNK2 MLLT11 MSTO1 MTMR14 MTRES1 MTTP NDUFA3 NDUFS2 NHLRC3 NIPSNAP1 NOLC1 NT5E NUDCD3 OGFR ORMDL3 OSBP OSTF1 P2RY6 PAGR1 PAH PCNX3
PDE8A PDGFRA PDGFRL PFKM PLA2G12B PLA2G7 PLEKHB2 PLPPR1 PLRG1 PNPO PNRC1 POLR2C POR PRKAR1A PRKD1 PRLR PRPS1 PTGER4 PTPA RAB30 RAB3C RABAC1 RAD23A RBMXL2 RETSAT
RIN2 SARDH SCAMP5 SCGN SEC13 SEMA3D SERPINA6 SERPINE1 SERPINH1 SESN3 SETD7 SHISA5 SI SIL1 SIPA1L1 SLC13A5 SLC16A9 SLC18B1 SLC2A14 SLC2A6 SLC39A5 SLC39A7 SLC43A2 SLC44A1 SLC50A1
SLC6A11 SOAT2 SORBS1 SPOP SPRYD3 SPTLC3 SSBP2 ST6GAL1 STAP2 STOML2 STX12 SYT11 TARS2 TBC1D8B TCTA TGFB1I1 TGFBR2 THOC3 TIFA TM4SF1 TMEM216 TMEM63A TMEM86B TMT1A TMX4
TNFRSF9 TOMM22 TOMM34 TPM4 TRIM31 TSC22D1 TSPAN7 TSTD1 TUFT1 TXNIP UGT2B10 UGT2B28 UGT2B4 UGT2B7 VCAM1 VCAN VIL1 XYLB YIPF2 ZDHHC16 ZNF267 ZNF426 ZNF616 ZNF660 ZNF678
ZNF791 ZNF841 ZNF845 ZNF93 ZSCAN29 ZW10

Down-regulated or lower (369):
ABCC9, ADAM17, ADAMTS12, ADSS2, AFF4, AFG2A, AGO2, AGO4, AGPS, AJUBA, AMMECR1, AMOTL2, ANKRD1, AP1S2, ARHGAP19-SLIT1, ARID5B, ARK2N, ARL5A, ARL5B, ARL6IP1, ASXL2, ATMIN, ATP5MK, ATP6V1C1, ATXN1,
BEX2, BMAL2, BMP2, BMPR2, BOD1L1, BRD3, BRWD1, BTG3, BUB3, C4orf46, C9orf40, CAB39, CALM2, CAND1, CARNMT1, CASP3, CCDC117, CCN1, CCN2, CD24, CDCA4, CENPW, CEP170, CEP170P1, CEP97,
CFL2, CHORDC1, CLDN12, CLIP4, CMPK1, CNOT11, COL5A2, CPEB4, CPNE3, CPOX, CREG1, CRIM1, CTDSPL2, CXADR, CYTOR, DBT, DCK, DCUN1D1, DCUN1D5, DDX52, DENND1B, DENND6A, DERL2, DIAPH3, DLC1,
DNAJC15, DSCC1, DUSP1, DUT, E2F5, EFCAB14, ELMOD2, ELOC, ERI1, EXTL2, FAM107B, FAM168B, FAM3C, FAM91A1, FAT4, FBXO28, FBXO30, FBXO48, FCHSD2, FGD4, FNBP1L, FOXQ1, FUBP1, FUBP3, FZD5,
GABPA, GADD45B, GAN, GATAD1, GCC2, GCLM, GCSHP3, GNAI3, GNB4, GNE, GNG10, GOLGA8T, GPC6, GPR88, GREB1L, H1-2, H2AC14, H2AC4, H2BC3, H2BC7, H2BC9, H3C11, H3C7, H4C13, H4C4,
HACD3, HAT1, HEG1, HHEX, HIF1A, HIGD1A, HIPK3, HOMER1, ICE1, ID2, IGF1R, IL13RA1, IL18, IL1RAP, IMPA1, INSR, ISOC1, JAG1, KDM5A, KIAA1614, KLHL28, KLHL42, KLHL5, KRAS, LAMP2,
LIFR, LIMD1-AS1, LIN7C, LINC02901, LMAN2L, LMNB1, LOC100130876, LOC100132764, LOC100134822, LOC613037, LOC653653, LOC728323, LOC729080, LRRC58, LSM3, LTAP1, LY6G5B, MAP4K5, MAPRE1, MBNL2, MBTPS2, MCL1, MCU, MDC1, MED6,
MEX3D, MGAT4A, MICU2, MID1, MINDY2, MIR21, MOB1B, MPC1, MVB12B, MYLK, MYO5A, NCBP1, NDFIP2, NDRG1, NDUFS1, NEDD4, NEK7, NFATC2, NFATC2IP, NGRN, NPIPB3, NPPB, NPR2, NUP50, NUP54,
OCLN, ONECUT1, OSBPL8, OSTM1, OTUD4, PAIP2, PAWR, PCBP1, PCID2, PCNX4, PDCD4, PEA15, PEX2, PGM2L1, PHF20, PHLPP2, PIAS2, PIGM, PIK3CB, PIP5K1A, PLEKHA8P1, PLOD2, PLXNC1, PNPLA3, PNPLA8,
POGLUT1, POLA1, POLR3G, PRKAA2, PRTG, PSMD10, PTAR1, PTGFRN, PTPRJ, PYGL, R3HDM1, RAB11FIP2, RAB21, RAB27B, RAB2B, RABGEF1, RAC1, RAD51AP1, RALGPS2, RASEF, RCBTB1, RCN1, RCN2, RCOR1, REEP3,
RESF1, RND3, RNF168, RNF38, RPA2, RPL26, RPL31, RRM2, RRP15, RRS1, RSL24D1, RWDD4, SAV1, SCARNA9, SCML1, SCML2, SCN9A, SECISBP2L, SEPTIN14P20, SERTAD2, SIK1, SKP2, SLBP, SLC11A2, SLC16A7,
SLC1A3, SLC49A4, SLC71A1, SLC71A2, SLC7A1, SLC7A5, SLC9D1, SLK, SMAD3, SMAD5, SMAD7, SMC5, SMG1P2, SMG1P3, SMG1P5, SMIM20, SNAP23, SNORA7B, SNORD15B, SNORD45B, SNORD73A, SORT1, SOS2, SOWAHC, SOX6,
SPAST, SPDL1, SPOPL, SPTSSA, SRP72, SSR3, STK26, STK35, SUV39H2, SUZ12, TDG, TEAD1, TFDP2, TGFBR1, TICRR, TLCD3A, TLCD4, TMEM170A, TMEM65, TMEM87A, TMSB4X, TMSB4XP2, TMSB4XP6, TMTC3, TNFRSF21,
TOR1AIP2, TP53INP1, TRAPPC2, TRIM33, TRIM71, TSEN15, TSG101, TTC13, TWF1, UBE2E1, UBE2F, UBE2K, UBE2Q2, UBL3, UHMK1, UIMC1, USP12, UTRN, VCPKMT, VGLL3, VLDLR, WDFY3, WDR26, WSB2, WTIP,
WWC1, XPO4, XRCC2, YAF2, YAP1, YOD1, YWHAE, YWHAQ, YWHAQP8, ZBTB35, ZBTB37, ZDHHC23, ZFP36L2, ZMYND11, ZNF106, ZNF280C, ZNF805, ZNHIT6, ZNRF2
